Set: PFDN1
Organism: Homo sapiens
Source: Harmonizome dataset CM4AI KOLF21J CRISPRi Gene Perturbation Atlas
Set type: gene perturbation
Association: gene-gene perturbation associations by differential expression of gene A following perturbation of gene B
Measurement: gene expression by RNA-seq
prefoldin subunit 1. This gene encodes a member of the prefoldin beta subunit family. The encoded protein is one of six subunits of prefoldin, a molecular chaperone complex that binds and stabilizes newly synthesized polypeptides, thereby allowing them to fold correctly. The complex, consisting of two alpha and four beta subunits, forms a double beta barrel assembly with six protruding coiled-coils. [provided by RefSeq, Jul 2008] (NCBI Entrez Gene Database, 5201)

Increased expression (348):
SV2C, ILDR2, SLC2A2, MYH3, KLRD1, HGF, SPHKAP, MMP3, LHX8, IGF1, CFAP119, HOGA1, CXCL17, CHPF2, IRF4, VASH1, C1orf116, APOH, HSD17B3, P2RY13, EXO5, RBP5, ZBTB7B, SNAP91, SLC22A1,
IL11RA, POU5F2, IFI27, SYTL3, CDC42BPG, C4orf50, SLC6A4, LRRC72, SLC9A2, C1QTNF2, IRX1, PRR19, GRP, LRRC63, ATP8B4, TIFA, WDR93, TMEM235, MST1R, SHD, CAMSAP3, B3GNT9, ANGPTL6, SP6, ETV2,
NFE2, BLOC1S3, COX8C, CNTN2, PCDHGA11, DEF6, EYA4, HRC, GRM2, KRTAP5-9, ACADL, MTMR11, HIVEP3, HID1, ITIH4, PRR22, SGK2, PABPC1L2A, ABCB11, SPAG1, RASGRF1, DLX4, CES3, SLC46A1, SLC46A3,
LRRTM1, PTX3, GABRB2, SPINK2, PRB3, TRIM15, TRPV5, EPPIN, MAP1LC3C, NPPB, OR5B12, PLCXD3, OR2A25, LTC4S, KLHL35, UPK3B, NCALD, CFAP74, DDX47, RS1, PDE6G, CYP26C1, PKP1, NOD2, SIRT4,
MYOM1, ARSA, RFPL2, TNFAIP3, ABCG4, LIN37, SAXO5, MGARP, ULBP3, MOGAT3, CC2D2B, MFAP4, PCDHB10, PROB1, CCL5, CRAT, PAX7, BMP8B, MAGEB3, ADAM33, TUBB1, FAM86B2, DIRAS2, CBY3, RIPOR1,
ISL1, ALS2CL, CBLIF, ZSCAN22, KASH5, ITGA10, SPEF2, H2BC14, RIPPLY2, ZC3H12D, PLPPR4, RUMY3, P2RY11, ANKRD63, GET4, ARSL, KLK13, TDRD12, GRAMD2A, LOC112694756, CPHXL2, LOC122539214, TENT5C, FCRLB, TMEM31,
FNDC11, PNMA8C, AOC2, HLA-DMB, C2orf81, SLC17A7, C1orf232, CCDC170, CSP2, TMEM200B, LRRC8C-DT, RIN1, ABLIM3, RBPJL, TMEM269, TYMP, UBXN10, ACP7, RGS8, CTXND1, NYX, ANKDD1B, SLC25A31, LOC122526780, CHST5,
SSX1, CYP4Z1, POTEF, IMPG2, ACKR1, OR52E5, XKR7, HCAR1, SULT2B1, LPAR5, DIABLO, DOC2B, HSPA12B, KCNJ12, KCNJ15, GREM2, FRMPD2, FRMPD1, SAP25, AP4M1, STAC3, ALLC, KCNH4, TSKS, CACNA2D4,
LCP2, CYP46A1, CPO, TTYH2, FOXP2, CTF1, HHAT, PCTP, BNC1, TNNC1, EDN2, ALX3, ALDOB, CES4A, C22orf15, ALAS2, ZHX1, FOXN4, DCAF12L2, RPA4, SPRR2F, STAB1, LDHA, HPSE2, HSP90AB1,
DDIT4, LSM14B, MEA1, P3H1, POLR2G, GPS1, FGFR2, FTH1, AGMAT, MINDY1, RPS17, BATF3, H3C4, CALCR, KCNN2, ZNF345, MEGF10, QSOX2, SSR4, FAM171B, ERP29, MLLT3, NEMF, DCAF12L1, UBL5,
SBNO1, PLXDC2, ACYP1, NSG1, TADA1, CXADR, C1GALT1, TRAF3IP2, GLTP, GLMP, BCAR1, ELP6, RAB12, EPHX2, FAM228B, SNRPB, HPRT1, BICDL1, KIAA1614, STK32A, A2M, MYOCD, SYMPK, RPRML, POPDC1,
PRRG4, CBX4, HBEGF, HAP1, SOX9, CYP39A1, ABCA2, PDCD7, FHL3, ATP6V1B2, GLUL, LAMTOR1, ZNF709, SPC25, BAX, MYH10, ZNF626, OXLD1, EEF1A1, LEPROTL1, MDFI, TXNIP, PURG, TOP3A, PPP2R1A,
EIF4E2, OTUB1, TIMM10, SULT4A1, ASCC3, NRDE2, SCAMP4, ZFP42, PPP1R16A, FDX2, RPL11, AUP1, ATF2, ARF5, IK, TAF2, NUDT14, PRKAR2A, MECR, TPX2, VCL, RPL36, INTS1, ATP1A2, RTCB,
NDUFB10, TMEM126A, LMBR1L, CD302, EIF1AD, LSM4, BBS9, PTPN18, GOLPH3L, HDAC3, TRIO, FRRS1, AURKB, GJB7, IDH3B, CDK2AP2, TTC19, NIP7, TWSG1, TMEM115, SOX6, DMGDH, RCOR2

Decreased expression (184):
NXPH1, SMAD6, RCAN1, HEMK1, RTN2, PFDN1, PUS1, EPCAM, NTN1, GLI3, BYSL, NSUN4, RNF157, WRAP73, TFIP11, CREBRF, RELB, PPM1J, LINS1, COL5A3, CPSF6, CPNE5, RGPD1, ANKRD37, TMEM229B,
TM6SF1, MAP7D2, APC2, PTGER3, VDR, SPATA32, WFIKKN1, PRSS35, FLT4, ATP8B3, FGD3, MMRN2, TMPRSS11E, HMSD, INHBE, LGR5, PLXDC1, DNAJB7, CCNY, TRAM1L1, EHBP1L1, DNAH1, GPR3, ACBD4, SPMIP2,
ATP6V0A4, PRDM7, HERC6, ADORA2A, RDH5, FUT2, DPP7, SEMA4A, MUC4, SEPTIN4, NOTCH2NLA, SHISAL1, H4C11, SMIM47, SPMIP6, SP140L, GJC3, BMPER, CNGA4, EFCAB5, TBX6, FAM222A, TAC3, SLC52A3, S1PR2,
HSF2BP, KCNG2, PEX12, MMD2, MBOAT4, CSF1, SLC45A3, CAPRIN2, TRIM59, HSF1, DCAF13, RNF32, SMIM18, TMEFF2, ENPP2, CDON, IRS2, BLOC1S6, SCAF4, DIS3, DDIAS, TGFB1, MIDEAS, RELCH, EIF3G,
SERPINH1, RASA2, CA5B, DHRS12, RNF111, CENPB, SNAPC2, STMN2, ZNF74, PTPRK, COG2, SPINK8, PDGFRB, VSNL1, CAVIN4, SLC2A4, NOMO2, TGFB2, H2BC4, ZNF148, SPDL1, MED13, PEX7, AIMP2, BMP2K,
MRPS5, SCRN1, PHEX, ACTR3B, MFAP3L, PALM, MICB, SLC12A6, ZSWIM5, EIF2AK2, EIF5A2, TMEM87A, CAMKK2, ANGPT1, APP, APLP1, PRMT3, EXTL3, DUSP14, KAT8, ANKRD52, HK1, PILRA, NOSTRIN, ACY1,
ZBED8, LAT2, PIK3AP1, ZNF232, MBD1, SLC35A2, REXO5, MGST2, MARK4, STK4, DCUN1D4, CTSD, XPO7, VWDE, FAM32A, IDI1, ABRAXAS2, PGAP1, MKLN1, FHOD3, TPR, CLEC11A, EML5, MED12, RPL38,
CPNE9, QTGAL, EFCAB11, CNTNAP3, BAZ1A, USHBP1, NEDD9, CACNA1E, NME7
